Set: Brimonidine_A-427
Species: Homo sapiens
Database: Harmonizome dataset Tahoe Therapeutics Tahoe 100M Perturbation Atlas
Description: Brimonidine perturbation in A-427 cell line (Tahoe Therapeutics)
Set type: drug perturbation
Association: gene-drug perturbation associations by differential expression of gene following drug perturbation
Measurement: gene expression by RNA-seq

Increased expression (100):
SEMA3A, PDE4D, NLGN1, MMP12, YAP1, HMGA2, IMMP2L, SMURF2, JMJD1C, NHSL1, ASPH, EHBP1, HIVEP2, NEBL, BCHE, NR5A2, MTAP, AGAP1, UAP1, ANKRD12, RABGAP1L, MARCHF4, RTN4, PDGFC, RAB7A,
SEMA3C, CMIP, EDARADD, ERC1, VCL, NABP1, ANKS1B, LRRTM4, SLC38A2, PITPNC1, BABAM2, EGR1, MSRB3, SPATS2, RCOR1, RASAL2, RAB10, TMEM41B, RIMS2, KPNA4, KCNQ5, CTNNA1, ATP5F1B, PCDH7, EIF4G3,
DPYD, NRXN3, ERBIN, INTS6, FEZ2, HDAC9, DTNA, EGFR, TAS2R14, MYPN, ROBO2, ERO1A, CRIM1, STARD4, TENM3, RHOA, MTHFD1L, KDM4C, LPP, RNF13, CDC42BPA, SETD5, DLGAP1, NFAT5, ITGBL1,
TBC1D5, EXOC6B, BPTF, CUX1, ZNF804A, PRKCE, TPM3, UBE2E2, NAV3, NDUFV2, DIP2B, CDH12, NAALADL2, P3H2, ITGB1, SRGAP1, R3HDM2, CCSER1, SUPT3H, UHMK1, FHIT, MCL1, RIMKLB, NEGR1, APLP2

Decreased expression (100):
TMSB10 VIM HSP90AA1 MYL12B HSP90B1 GAPDH FTL RPLP1 HNRNPA2B1 PTMA HSPA5 RPS19 SF3B2 HSPD1 HSP90AB1 RPL19 KDM3A YBX1 NUCKS1 RPL8 TAF1D YBX3 CALM2 RPS3 ALDH1A1
RACK1 H1-0 RAD21 NAP1L1 EIF4A1 ARL6IP1 CCND1 CLDN1 RPL36 TMEM123 FXR1 HSPB1 LOC112694756 RLF KIF5B PABPC1 SLC38A1 RPL12 CNRIP1 RPS8 MATR3 NIPBL HMGB1 HDLBP IFIH1
LMAN1 EDN1 RPL32 RBM39 FUS RPS6 NPR2 HMGB2 PPP2R2A EIF1 RPS24 PTGES3 RPL34 ARID4B PTMS TOP2A KPNB1 RPL23 RPS4X TRA2A NME2 PFN1 SEC62 NAMPT NPM1
PRRC2C AP2B1 RPLP0 RSL1D1 TPT1 XPO1 TPR RPL26 PJA2 KLF6 EEF1G RPL38 MLLT10 RPS16 PSMD2 PDK4 SEPTIN7 CXADR MYL12A GNAS SPAG9 DHX36 NPEPPS SSB CCT5
